# Nevirapine-200 mg/kg in Saline-Rat-Liver-5d

Organism: Rattus norvegicus
Source: Enrichr library DrugMatrix
Set type: genes differentially expressed in rat or human cells and tissues after a compound
Resource: https://ntp.niehs.nih.gov/drugmatrix/

Up-regulated or higher (326):
Slc27a2, Nsdhl, Pnp, Cpb2, P4hb, Hoga1, Fgb, Ssr2, Tmed2, Marchf6, Higd2a, Gclm, Glyatl2, Ccl22, Nlgn2, Ivns1abp, Hprt1, Sar1b, Adi1, Manf, Bri3, Slc38a3, Srsf11, Sec11a, Proc,
CES5, Rpl39, Vps25, Comt, Fabp7, Emc3, Scp2, Pfdn5, Dmgdh, Plin3, Maob, Glod5, Ca5a, Rsl1d1, Rps10, Eif2s1, Npc2, Abcb11, Pbld1, Mtarc1, Fkbp1a, Ethe1, Ugt2b15, Stmp1, Tgoln2,
Prl6a1, Rps8, Tarbp2, Rab11a, Zfand6, Nqo1, Nfe2l2, Mpc1, Echdc2, Sub1, UGT1A6, Cks1b, Dhrs1, Tram1, Akr1c14, Bsg, Selenow, Gch1, Cyp2c6, Ankrd46, Vps29, Ola1, Decr1, Apoc1, Ephx1,
Dmac1, Wdr12, Tbca, Herpud1, Spcs3, Sc5d, Atp5pb, Yipf5, Rpsa, Mgst1, Use1, Gjb1, Dnajb9, Rnd2, Jkamp, Cox14, Ctsc, Cdk9, Itih3, Jtb, Slc2a2, Ppa1, Orm1, Pyroxd2, Tceal8,
Sccpdh, Mbl1, Tmem9b, Npm1, Plpbp, Eif2s2, Serpind1, Sdhd, Trappc13, C4bpb, Jade1, Plbd2, Tm4sf4, Sec11c, Nipsnap1, Ebp, Slc39a4, Serp1, Pecr, Cept1, Pgam1, Apoa2, Prdx1, Cxcl9, Dsp,
Cyp3a23-3a1, Sec23b, Uso1, Tmed10, Cyp2c11, Psma1, Pgrmc1, Cbr4, Hmgn1, Gdi2, Arf4, Upb1, Cisd1, Serpina3c, Psmb4, Prkd3, Dhtkd1, Icam1, Rack1, Ppp1ca, Papolb, Stard10, Atp5mc2, Atp6v1f, Fmo5,
Agxt2, Dio1, Clu, Ppp3r1, Pdlim1, Churc1, Hspb8, Gc, Ghdc, Dpyd, Farsb, Sqor, Srm, Slc19a2, Rab5if, C1qbp, LOC120101643, Grpel1, Tcp1, Mrpl17, Btf3, Hsbp1, Vdac3, Tmem14c, Pfkfb1,
Hadh, Akr7a3, Ptgr1, Calm2, Os9, Cstb, Fmo1, Pc, Enpp2, Tceal9, Abcc2, Tmt1a, RGD1309362, Pabir1, Pnrc2, Slc10a1, Rnf128, Gne, Dstn, Akr1a1, Lrpap1, Zfyve21, C5h1orf210, Plg, Lrp11,
Mrpl18, Cdo1, Cyp2c22, Itm2c, Ugdh, Rmnd1, Bet1, Xylb, Prdx4, Immt, Nnt, Fmo3, Ccs, Rnf181, Baat, Cyp2e1, Apoa5, Dram2, Abhd14b, Nipsnap3a, Timm8a1, Slc22a1, SULT1C1, Gamt, Mrpl16,
Gstt3, Ppp2r5e, Cp, Stat3, Slc37a4, Ibsp, Hsd17b2, Mrps35, Map2k5, Rbis, Bcap31, Uqcrc2, Acsl4, Cdh1, Cyp2a2, C2, Polr2g, Dnaja2, Alb, Stt3b, Ppp2r1b, Lamtor2, Akr1d1, Naxd, Pxmp2,
Smim14, Slc40a1, Acad8, Ebpl, Timm23, Perp, Kdelr2, Tspan12, Mat2b, Ubl3, Erlin1, Cdc42, Tmem205, Nme2, Pccb, Pacsin3, Rpl23, Ftcd, Cr1l, Hao2, Ehhadh, RGD1564906, Retreg1, Popdc2, Grhpr,
Mpst, LOC679725, Cyb5a, Gemin6, Smpd1, Degs1, Aox1, Hacd2, Stap2, Stradb, Ugp2, Tnfsf12, Mat1a, Rps15, Klkb1, Epcam, Eci3, Mcee, Mtss1, Gsta2, Ddc, Cd14, Serpina10, Trir, Pold4,
Gnpnat1, Rps20, Gstm1, Gsta3, Psma6, Vkorc1, Nme3, Bzw1, Wfdc2, Commd5, Rpl10, Rarres2, Myh9, Fkbp11, Pcbp1, Pfdn1, Banf1, Ndfip1, Isca2, Hadhb, Pdcd6ip, Ufsp2, Akap4, Trappc6a, Reep6, Hacl1

Down-regulated or lower (274):
A2m, Aadat, Abcc6, Acaa1b, Acaa2, Acadl, Acat1, Acly, Acox1, Acp2, Acsl1, Acss2, Acta2, Acy1, Acyp1, Adamts1, Adh1c, Adhfe1, Adipor2, Adora3, Adra1b, Adtrp, Agpat2, Ahcy, Aif1,
Alas1, Aldh6a1, Amfr, Ang, Ankrd13c, Anxa2, Apcs, Apoa1, Apoe, Arhgef19, Asic3, Aspg, Asxl1, Tat, Atp1b1, Atp5f1c, Atp5mc1, Atp5mc3, Atp5mf, Atp6v0b, Avpr1a, Azgp1, Bach1, Bckdhb, Bmal1,
Btg2, C1h9orf85, C1qa, C1qb, C1qc, C3, C4bpa, C9, Ca3, Capn15, Cavin3, Cbs, Ccl6, Cd302, Cd63, Cd74, Cdkn1a, Cfi, Chdh, Chka, Cib2, Clk4, Clpx, Cmbl, Cmtr1,
Cops9, Cox7b, Csrp1, Ctdsp1, Cth, Cyp1a2, Cyp2f4, Cyp4f6, Cyp7a1, Dab2ip, Dapk1, Dcaf4, Depp1, Dexi, Dgat2, Dnase1l3, Dpys, Dusp2, Eef1b2, Eef2, Etfb, F10, Fabp1, Fads1, Fads2,
Fahd1, Fam120a, Fasn, Fbp1, Fbxw5, Fcna, Fetub, Fh, Fth1, Furin, G0s2, G6pc1, Gbe1, Gck, Gckr, Gldc, Gnb1, Gnmt, H1f0, Haao, Hal, Hibadh, Hmga2, Hp, Hrg,
Hsd17b10, HSD3B, Hsd3b7, Hspa5, Hspa8, Hspe1, Ier2, Ifrd1, Inhbe, Insig2, Ip6k1, Katnbl1, Kcna2, Kctd6, Khk, Kmo, Lamp1, Lamp2, Lcat, Ldha, Ldhal1, Lipc, Litaf, LOC100125365, LOC366772,
Lypla1, Med21, Mfsd2a, Mgat3, Mgat4b, Mif, Mmp2, Msmo1, Napa, Ndufa3, Ndufa5, Ndufb10, Ndufb5, Ndufb7, Ndufb8, Ndufv2, Nit1, Nit2, Notch2, Nptxr, Nr1h3, Nr1h4, Nrep, Nudt4, Osgin1,
Pacc1, Pah, Papss1, Papss2, Pck1, Pdia3, Pdia5, Peli1, Pemt, Pex13, Pgap6, Pgk1, Phb2, Phlda3, Pkdcc, Pld2, Plpp3, Pmvk, Pnrc1, Pon1, Ppp1r3c, Ppp4r3a, Prelid1, Prodh1, Prodh2,
Prph, Psmb10, Psmb3, Psme2, Psmg1, Pts, Pttg1ip, Rab17, Rbm8a, Rbp1, Retsat, RGD1565157, Rnase4, Rnaset2, Rpl32, Rpl6, Rps11, Rps19, Rps3a, Rps6, Rrp7a, RT1-Da, Samm50, Selenop, Septin9,
Serpina3n, Serping1, Sert1, Shmt2, Sigmar1, Slc16a1, Slc22a7, Slc25a25, Slc38a2, Slc39a8, Slc6a13, Smad5, Snw1, Son, Sparc, Spp2, Stac3, Sult1a1, Sult1e1, Sult2a1, Sumo3, Swi5, Tacr1, Tfrc, Tle5,
Tmem150a, Tmem176a, Tmem256, Tob2, Tollip, Tpt1, Tsc22d1, Tsku, Tspan31, Tst, Ttn, Tuba1b, Tubb4b, Txn1, Tyrobp, Ube2l6, Uqcrh, Usp2, Vps51, Vtn, Wbp1l, Zfp354a, Zfp36, Zfp36l1
